Organism: Homo sapiens
Source: CM4AI KOLF21J CRISPRi Gene Perturbation Atlas, Harmonizome

Up-regulated genes (220):
CCP110, MYADML2, AGT, CFAP107, TMEM52B, TMPRSS4, BHLHA15, LMTK2, ANXA8, H2AJ, MAP7D3, SSTR1, FBXO39, TLR3, CGB7, SOAT2, CASQ1, GALNT5, TEX53, ATOSA, OPTC, CD160, TAS2R50, CD6, PGM5,
PLAGL2, ROS1, MSANTD5, LANCL3, GOLGA6A, IGFBP7, CSAG2, C16orf54, MAG, LRTM2, ROBO1, APOH, ETV3L, OTOF, GET3, CHRND, CSNK2A2IP, CCL5, NWD2, TRIM60, B3GNT6, FABP12, BOLA2, XXYLT1, GRAP2,
ASB11, VTCN1, CDH18, SRF, ABCG8, HAVCR1, OR56B4, MORC1, UGT1A8, C8orf48, LRRIQ4, ALB, CAPS, SZRD1, TANC1, PTGFR, F2RL2, MUC13, F13A1, IL1RN, STPG3, IGFL2, LAIR1, CNTFR, ADORA3,
LY86, SDR16C5, SKOR1, GATB, RAB36, GRIN3B, FLI1, CMPK2, EPPIN, P2RX1, TAS2R39, CLCN1, SPATA33, MISP, SPHKAP, CFAP97, SYCP2, KLRF2, HPGDS, UPK2, TNFRSF6B, PDCD1LG2, NUTM2G, PCDHAC2, CLEC14A,
CMKLR1, H4C15, GLP1R, IRAG2, B4GALNT1, P2RY2, ADCY4, IQCF1, TMEM40, PLCB3, DBH, NCKAP1L, DCLK3, TMEM151A, NUPR1, DRC7, SSX4B, OR7C1, PRKAG3, FFAR4, UGT2B4, GRXCR1, CDCP2, NME6, WEE2,
PLA1A, GAREM2, USP44, TEX48, TM4SF1, TMEM150B, WNT8A, KRT80, PRSS33, SLC35D4, YIPF7, GOLGA6B, CD79A, FIBIN, MKX, CHRFAM7A, OR1B1, CCDC184, CACNA1S, HOOK3, SQOR, DMP1, TMEM121, POGZ, CLEC1B,
KRTAP5-2, FBXO24, SMIM35, ZNF503, OLFML1, PARP14, APC2, FAM181A, ASB15, APOA5, LY6L, COL20A1, TXNDC8, COMMD5, FIGLA, ADGRL2, KHDC3L, BEND3, SLC22A25, NDST4, AICDA, CIMAP1B, ANKRD63, GOLGA8N, NANOS3,
RIPK3, HBZ, FBXO10, HAO2, TBXT, TSSK4, TESPA1, BHLHE40, SCARA3, CIMIP2C, PRTN3, TPTE, ESR2, ODF1, MSMP, EEF1D, CFAP126, VGF, KAZALD1, WDR35, CLCF1, ITGB7, MRPS17, ENTHD1, MAGEB17,
LHPP, N4BP2, SLC34A1, S100G, PAX2, C22orf42, SRMS, UNC45B, ANO10, ZPLD1, H4C9, EPHA10, OR8A1, OR1C1, NHLRC4, LINGO2, SIGLEC15, ATP6V1C2, COL7A1, LTB

Silenced gene: ZBTB48
